Fostamatinib (disodium hexahydrate)_AN3 CA
Homo sapiens, Harmonizome dataset Tahoe Therapeutics Tahoe 100M Perturbation Atlas

Fostamatinib (disodium hexahydrate) perturbation in AN3 CA cell line (Tahoe Therapeutics)

Set type: drug perturbation
Association: gene-drug perturbation associations by differential expression of gene following drug perturbation
Measurement: gene expression by RNA-seq

Increased expression (100):
- PTMA (prothymosin alpha)
- GAPDH (glyceraldehyde-3-phosphate dehydrogenase)
- NFIB (nuclear factor I B)
- GBE1 (1,4-alpha-glucan branching enzyme 1)
- KMT2E (lysine methyltransferase 2E (inactive))
- SPPL3 (signal peptide peptidase like 3)
- DSCAM (DS cell adhesion molecule)
- KMT2C (lysine methyltransferase 2C)
- FMNL2 (formin like 2)
- FAM13A (family with sequence similarity 13 member A)
- LCOR (ligand dependent nuclear receptor corepressor)
- FN1 (fibronectin 1)
- NFIA (nuclear factor I A)
- QKI (QKI, KH domain containing RNA binding)
- ALCAM (activated leukocyte cell adhesion molecule)
- EGLN1 (egl-9 family hypoxia inducible factor 1)
- SETD5 (SET domain containing 5)
- RNF145 (ring finger protein 145)
- RAB6A (RAB6A, member RAS oncogene family)
- PRELID2 (PRELI domain containing 2)
- PALLD (palladin, cytoskeletal associated protein)
- EFNA5 (ephrin A5)
- SFTPA2 (surfactant protein A2)
- PIK3R1 (phosphoinositide-3-kinase regulatory subunit 1)
- ANKRD12 (ankyrin repeat domain 12)
- HELZ (helicase with zinc finger)
- DST (dystonin)
- ARID1B (AT-rich interaction domain 1B)
- TNIP1 (TNFAIP3 interacting protein 1)
- MXI1 (MAX interactor 1, dimerization protein)
- ARHGAP12 (Rho GTPase activating protein 12)
- ELF2 (E74 like ETS transcription factor 2)
- SMAP1 (small ArfGAP 1)
- SMYD3 (SET and MYND domain containing 3)
- BNIP3 (BCL2 interacting protein 3)
- MEOX2 (mesenchyme homeobox 2)
- SSBP2 (single stranded DNA binding protein 2)
- GPC6 (glypican 6)
- ESYT2 (extended synaptotagmin 2)
- PDS5B (PDS5 cohesin associated factor B)
- HSPA5 (heat shock protein family A (Hsp70) member 5)
- METTL15 (methyltransferase 15, mitochondrial 12S rRNA N4-cytidine)
- DDIT4 (DNA damage inducible transcript 4)
- RPS3 (ribosomal protein S3)
- TMF1 (TATA element modulatory factor 1)
- ASPH (aspartate beta-hydroxylase)
- KDM6A (lysine demethylase 6A)
- MYO1B (myosin IB)
- ATXN1 (ataxin 1)
- SH3RF1 (SH3 domain containing ring finger 1)
- PPP2R2A (protein phosphatase 2 regulatory subunit Balpha)
- NAMPT (nicotinamide phosphoribosyltransferase)
- SPTAN1 (spectrin alpha, non-erythrocytic 1)
- ZNF608 (zinc finger protein 608)
- ATOSA (atos homolog A)
- SMAD3 (SMAD family member 3)
- MBD5 (methyl-CpG binding domain protein 5)
- UBE2H (ubiquitin conjugating enzyme E2 H)
- ERC2 (ELKS/RAB6-interacting/CAST family member 2)
- CCNG2 (cyclin G2)
- P4HA1 (prolyl 4-hydroxylase subunit alpha 1)
- PPP4R2 (protein phosphatase 4 regulatory subunit 2)
- TPD52 (tumor protein D52)
- AKAP9 (A-kinase anchoring protein 9)
- KMT2A (lysine methyltransferase 2A)
- NPEPPS (aminopeptidase puromycin sensitive)
- PAFAH1B1 (platelet activating factor acetylhydrolase 1b regulatory subunit 1)
- EEF1A1 (eukaryotic translation elongation factor 1 alpha 1)
- B2M (beta-2-microglobulin)
- RHOA (ras homolog family member A)
- WNK1 (WNK lysine deficient protein kinase 1)
- HIVEP2 (HIVEP zinc finger 2)
- SMG1 (SMG1 nonsense mediated mRNA decay associated PI3K related kinase)
- HMGCS1 (3-hydroxy-3-methylglutaryl-CoA synthase 1)
- YBX3 (Y-box binding protein 3)
- GPHN (gephyrin)
- IFRD1 (interferon related developmental regulator 1)
- MAP1LC3B (microtubule associated protein 1 light chain 3 beta)
- RYBP (RING1 and YY1 binding protein)
- NCOR1 (nuclear receptor corepressor 1)
- CLIP2 (CAP-Gly domain containing linker protein 2)
- RAD51B (RAD51 paralog B)
- NFE2L1 (NFE2 like bZIP transcription factor 1)
- PSD3 (pleckstrin and Sec7 domain containing 3)
- BRWD1 (bromodomain and WD repeat domain containing 1)
- CD46 (CD46 molecule)
- TBL1XR1 (TBL1X/Y related 1)
- ADAR (adenosine deaminase RNA specific)
- GSK3B (glycogen synthase kinase 3 beta)
- CD55 (CD55 molecule (Cromer blood group))
- NALF1 (NALCN channel auxiliary factor 1)
- MLLT10 (MLLT10 histone lysine methyltransferase DOT1L cofactor)
- DENND4A (DENN domain containing 4A)
- TFG (trafficking from ER to golgi regulator)
- IPMK (inositol polyphosphate multikinase)
- NUCB2 (nucleobindin 2)
- SECISBP2L (SECIS binding protein 2 like)
- CD164 (CD164 molecule)
- FBXL20 (F-box and leucine rich repeat protein 20)
- TIAL1 (TIA1 cytotoxic granule associated RNA binding protein like 1)

Decreased expression (100):
VIM, PEG10, HNRNPU, MEST, RANBP17, B3GALT1, MGP, HMGA2, MSRB3, CENPF, SCD, MKI67, HNRNPA2B1, HSP90AA1, TRIO, PRKG1, RPS2, SEPTIN11, ARL6IP1, TPT1, HMGB2, COL1A2, PDE10A, RPS6, MATR3,
KPNB1, ZMIZ1, RBM25, RPS24, SET, FGFR1, RPLP0, NBEA, TMSB4X, KIF11, DOCK3, ITGB1, TSHZ2, RPL35A, MT2A, JMJD1C, ZEB1, ERBIN, TPX2, LINGO2, DIAPH3, LDHA, ZBTB20, TULP4, TCF12,
IPO7, BUB3, RPL37, TBCA, IER3, SLC38A2, MAP1B, ANKHD1, FAF1, HMGA1, FUS, VDAC1, RPL31, DOCK1, RPL38, ILF3, FBXO11, LOC112694756, TJP1, TTC28, FBXL7, PDE4D, E2F3, KAZN, REEP3,
APBB2, TASOR2, HNRNPC, NASP, RPS8, AFF4, PKP4, RSU1, HSPD1, ZFHX3, RPL26, CMSS1, GAS2L3, BAZ1B, CALM2, CAPRIN1, HNRNPA1, MTHFD1L, KIRREL1, ARHGAP11A, BCOR, NAV2, CENPP, HSP90AB1, SF3B2
